Organism: Homo sapiens
Source: Enrichr library LINCS L1000 Chem Pert
Set type: genes differentially expressed after treatment with a drug or compound
Resource: https://clue.io/

Up-regulated or higher (106):
- TPI1 (triosephosphate isomerase 1)
- PUS7L (pseudouridine synthase 7 like)
- TP53AIP1 (tumor protein p53 regulated apoptosis inducing protein 1)
- MTMR7 (myotubularin related protein 7)
- CCND2 (cyclin D2)
- ADAMTS7 (ADAM metallopeptidase with thrombospondin type 1 motif 7)
- KRT5 (keratin 5)
- LOX (lysyl oxidase)
- ZNF148 (zinc finger protein 148)
- ARHGAP19 (Rho GTPase activating protein 19)
- NPAS2 (neuronal PAS domain protein 2)
- CDK10 (cyclin dependent kinase 10)
- ARHGAP22 (Rho GTPase activating protein 22)
- TFCP2 (transcription factor CP2)
- SCAMP1 (secretory carrier membrane protein 1)
- OR7E47P (olfactory receptor family 7 subfamily E member 47 pseudogene)
- PSMA7 (proteasome 20S subunit alpha 7)
- WNT7A (Wnt family member 7A)
- WSB2 (WD repeat and SOCS box containing 2)
- LPCAT4 (lysophosphatidylcholine acyltransferase 4)
- CAPN10 (calpain 10)
- NBR1 (NBR1 autophagy cargo receptor)
- ATXN2L (ataxin 2 like)
- JUN (Jun proto-oncogene, AP-1 transcription factor subunit)
- PLEKHH3 (pleckstrin homology, MyTH4 and FERM domain containing H3)
- HAX1 (HCLS1 associated protein X-1)
- CCND1 (cyclin D1)
- DECR2 (2,4-dienoyl-CoA reductase 2)
- COX7C (cytochrome c oxidase subunit 7C)
- ACOX1 (acyl-CoA oxidase 1)
- KERA (keratocan)
- PRR14 (proline rich 14)
- NCR3 (natural cytotoxicity triggering receptor 3)
- ARHGAP6 (Rho GTPase activating protein 6)
- CYP1A2 (cytochrome P450 family 1 subfamily A member 2)
- DNASE1L2 (deoxyribonuclease 1 like 2)
- LDB3 (LIM domain binding 3)
- PTMA (prothymosin alpha)
- MRPL24 (mitochondrial ribosomal protein L24)
- NRXN2 (neurexin 2)
- MAP2K2 (mitogen-activated protein kinase kinase 2)
- CDKN2D (cyclin dependent kinase inhibitor 2D)
- DNAJB2 (DnaJ heat shock protein family (Hsp40) member B2)
- HBB (hemoglobin subunit beta)
- ZKSCAN4 (zinc finger with KRAB and SCAN domains 4)
- TAF6 (TATA-box binding protein associated factor 6)
- PPFIBP2 (PPFIB scaffold protein 2)
- KIAA0509
- KLK13 (kallikrein related peptidase 13)
- PKLR (pyruvate kinase L/R)
- TG (thyroglobulin)
- LILRA6 (leukocyte immunoglobulin like receptor A6)
- KRT19P2 (keratin 19 pseudogene 2)
- CALU (calumenin)
- PCNX1 (pecanex 1)
- ID4 (inhibitor of DNA binding 4)
- VCP (valosin containing protein)
- ANAPC5 (anaphase promoting complex subunit 5)
- NOX4 (NADPH oxidase 4)
- NPHS1 (NPHS1 adhesion molecule, nephrin)
- DCAF11 (DDB1 and CUL4 associated factor 11)
- ZNF132 (zinc finger protein 132)
- RHAG (Rh associated glycoprotein)
- KCNJ12 (potassium inwardly rectifying channel subfamily J member 12)
- MT1G (metallothionein 1G)
- NOX5 (NADPH oxidase 5)
- PDE4DIP (phosphodiesterase 4D interacting protein)
- TCF12 (transcription factor 12)
- WDR59 (WD repeat domain 59)
- KAT8 (lysine acetyltransferase 8)
- PRDM4 (PR/SET domain 4)
- ITGB5 (integrin subunit beta 5)
- REEP4 (receptor accessory protein 4)
- ICA1 (islet cell autoantigen 1)
- IDH3G (isocitrate dehydrogenase (NAD(+)) 3 non-catalytic subunit gamma)
- NRP1 (neuropilin 1)
- ST8SIA3 (ST8 alpha-N-acetyl-neuraminide alpha-2,8-sialyltransferase 3)
- HAVCR1 (hepatitis A virus cellular receptor 1)
- UBR5 (ubiquitin protein ligase E3 component n-recognin 5)
- ITIH4 (inter-alpha-trypsin inhibitor heavy chain 4)
- MPP3 (MAGUK p55 scaffold protein 3)
- TBXA2R (thromboxane A2 receptor)
- PPP6R1 (protein phosphatase 6 regulatory subunit 1)
- SPATA6 (spermatogenesis associated 6)
- FAM234B (family with sequence similarity 234 member B)
- PPP2R5D (protein phosphatase 2 regulatory subunit B'delta)
- TCP11L1 (t-complex 11 like 1)
- MEIS3P1 (Meis homeobox 3 pseudogene 1)
- CACNA1I (calcium voltage-gated channel subunit alpha1 I)
- ITGB4 (integrin subunit beta 4)
- NR4A2 (nuclear receptor subfamily 4 group A member 2)
- UCP3 (uncoupling protein 3)
- IER3IP1 (immediate early response 3 interacting protein 1)
- IPO7 (importin 7)
- SLCO5A1 (solute carrier organic anion transporter family member 5A1)
- NSUN6 (NOP2/Sun RNA methyltransferase 6)
- IL18RAP (interleukin 18 receptor accessory protein)
- AKT1 (AKT serine/threonine kinase 1)
- HSPG2 (heparan sulfate proteoglycan 2)
- NUBP2 (NUBP iron-sulfur cluster assembly factor 2, cytosolic)
- RAB3GAP2 (RAB3 GTPase activating non-catalytic protein subunit 2)
- HUS1 (HUS1 checkpoint clamp component)
- DTNA (dystrobrevin alpha)
- HNRNPA3 (heterogeneous nuclear ribonucleoprotein A3)
- ATXN1 (ataxin 1)
- ITCH (itchy E3 ubiquitin protein ligase)

Down-regulated or lower (119):
ABCA2, ABHD17A, ACO1, ACOX3, ADCY10, ADH5, ADM, ALMS1, ALX3, AMDHD2, AMPD3, AMT, ANKRD12, APC2, ARHGAP28, ASGR2, ASIC3, ASPH, ATRX, ATXN7L1, AUP1, AURKA, BAD, BAX, BCAT2,
BCR, BFAR, BHLHE40, BNIP3L, BRD4, BTC, BUB1, CA12, CA4, CALML5, CAPRIN1, CASKIN2, CCHCR1, CCL5, CCNL1, CD33, CD69, CD81, CD84, CEACAM5, CENPC, CENPM, CEP83, CFAP410, CFLAR,
CHKA, CLN3, CLXN, CNNM1, CNOT4, COASY, CPSF1, CR2, CREB1, CYLD, DVL3, DYNC2LI1, EEF1D, EGR1, EIF4E2, EIF4EBP1, EIF4EBP2, EML3, ENGASE, EP300, EPRS1, ESRP2, ESS2, ETFA, FAM53C,
FBXL6, FNDC3A, FOXC2, FOXG1, GP2, GRB10, GRN, GULP1, HDAC6, HFE, HIKESHI, HMBS, HOOK1, HTR3B, ICAM3, IFNA2, IL1A, JADE2, KLHL21, LHX1, LRP10, LYRM1, METRN, MNAT1, NOTCH1,
PHGDH, PLS1, PSMD2, PTK2B, RASGRF1, RHOV, SDHB, SH3BP5, SKIC2, SLC25A14, SMC1A, SMNDC1, SORBS3, TBP, TIMP2, TOMM70, TRIM13, USP14, ZNF586

Gene list: CPC015 ASC 24H-dactinomycin-10.0
